CPC004 PC3 24H-menadione-10.0
Homo sapiens, Enrichr library LINCS L1000 Chem Pert

Set type: genes differentially expressed after treatment with a drug or compound
Resource: https://clue.io/

Up-regulated or higher (63):
ABHD2, ADH5, AKAP9, AMDHD2, ANKRD12, AOX1, APEH, APOBEC3G, ASRGL1, ATF1, BCAT2, BTF3P11, C2CD5, CCL17, CCL25, CD81, CEP76, CLN3, CPD, DCAF10, DDX31, DKFZP434A062, DOCK6, DRD2, DUSP22,
DYNC1LI2, EI24, ENTREP3, EP300, ERG, FASTKD2, FRZB, GOLGA2, GRID2, GYS1, HMBS, HNRNPH3, IL16, ING1, IPO7, ITGA4, IVD, L1CAM, MAP2K2, MEIS3P1, MISP, MPZL1, NBR1, NCR3, NR0B2,
OR10J1, ORC1, PMPCA, POLD4, SLC27A3, SNCA, SPICE1, TAPBPL, TCP11L1, TGFBR2, TM4SF1, XK, ZWINT

Down-regulated or lower (37):
ABCA5, ACTL8, ADCY2, AHCYL2, ALDH6A1, ALDOB, ANXA11, APOC4, ASGR2, CALML4, CAPNS1, CFAP298, CHRNA4, CLDN3, CLINT1, CTNNA1, DCTN5, EIF4EBP1, FGF18, GABRR2, GCAT, GRN, GUCY1A2, HSPB1, KLHL21,
MELK, P4HTM, PHGDH, PPARD, PPIB, PPIC, PPID, SIKE1, SMC4, SSTR3, WDR83OS, ZNF287
